Organism: Homo sapiens
Source: Enrichr library LINCS L1000 Chem Pert
Set type: genes differentially expressed after treatment with a drug or compound
Resource: https://clue.io/

Up-regulated or higher (57):
CEP97, MELK, HNRNPH2, DNAI2, ANKRA2, CD40, MOG, HLF, ADCYAP1, ESR1, APOE, ITIH4, CLN3, AGPAT2, AKT3, ANKRD12, CRBN, CGGBP1, CARMIL1, GJB3, PTK2B, CDHR1, KHSRP, GYS1, CCHCR1,
CCDC92, HEBP1, LOXL1, TMEM258, ALDOB, ABCA1, CASKIN2, AKAP13, LYRM1, SOS2, ARPC2, CDC40, CD81, ERGIC3, POLD4, PIK3C3, P2RY13, HLTF, DPYD, BNC2, B3GALT1, EP300, CPNE6, PRR14L, PCCB,
ERLIN1, MBNL2, AP1M2, NPRL3, ATG4A, SYNGR3, CAPZA2

Down-regulated or lower (31):
- SNAPC3 (small nuclear RNA activating complex polypeptide 3)
- NR2E3 (nuclear receptor subfamily 2 group E member 3)
- BNIP3 (BCL2 interacting protein 3)
- SLC29A1 (solute carrier family 29 member 1 (Augustine blood group))
- C5 (complement C5)
- PTPRC (protein tyrosine phosphatase receptor type C)
- PLSCR2 (phospholipid scramblase 2)
- RPL31 (ribosomal protein L31)
- SPPL2B (signal peptide peptidase like 2B)
- ERBB3 (erb-b2 receptor tyrosine kinase 3)
- ADCK2 (aarF domain containing kinase 2)
- SLC30A10 (solute carrier family 30 member 10)
- SPINK2 (serine peptidase inhibitor Kazal type 2)
- BZW1 (basic leucine zipper and W2 domains 1)
- H2BC8 (H2B clustered histone 8)
- TSPAN4 (tetraspanin 4)
- FUT9 (fucosyltransferase 9)
- FZR1 (fizzy and cell division cycle 20 related 1)
- PLXDC1 (plexin domain containing 1)
- SLC22A1 (solute carrier family 22 member 1)
- RFX1 (regulatory factor X1)
- BLOC1S1 (biogenesis of lysosomal organelles complex 1 subunit 1)
- SRGN (serglycin)
- SQLE (squalene epoxidase)
- SOD2 (superoxide dismutase 2)
- FERMT2 (FERM domain containing kindlin 2)
- CCR1 (C-C motif chemokine receptor 1)
- SLC3A2 (solute carrier family 3 member 2)
- XBP1 (X-box binding protein 1)
- NRG1 (neuregulin 1)
- TERF2IP (TERF2 interacting protein)

Set: CPC006 SW948 6H-peitc-10.0
